Organism: Homo sapiens
Source: Harmonizome dataset LINCS L1000 CMAP Signatures of Differentially Expressed Genes for Small Molecules
Set type: small molecule perturbation
Association: gene-small molecule associations by differential expression of gene following small molecule perturbation
Measurement: gene expression by L1000 assay

Increased expression (22):
- 1060P11.3
- ACKR3 (atypical chemokine receptor 3)
- ALCAM (activated leukocyte cell adhesion molecule)
- ANXA6 (annexin A6)
- CALM1 (calmodulin 1)
- CCND2 (cyclin D2)
- CEACAM6 (CEA cell adhesion molecule 6)
- CXCL1 (C-X-C motif chemokine ligand 1)
- CXCL6 (C-X-C motif chemokine ligand 6)
- CXCL8 (C-X-C motif chemokine ligand 8)
- FAM171A1 (family with sequence similarity 171 member A1)
- FOLR1 (folate receptor alpha)
- GAB2 (GRB2 associated binding protein 2)
- IGFBP2 (insulin like growth factor binding protein 2)
- NEFH (neurofilament heavy chain)
- NR2F2 (nuclear receptor subfamily 2 group F member 2)
- PRDX2 (peroxiredoxin 2)
- STIMATE (STIM activating enhancer)
- TBC1D4 (TBC1 domain family member 4)
- TFF1 (trefoil factor 1)
- TSPAN8 (tetraspanin 8)
- UCP2 (uncoupling protein 2)

Decreased expression (38):
HES1, PCK1, CD24, ZFP36, NRIP1, DNAJB1, SMAD7, XBP1, IGKV1-5, ARID4B, ID1, KRT16, SERPINB5, MAFF, FOSL1, KRT14, CCNE2, PMM2, CCNF, HMOX1, HOXA5, TFAP2A, MEF2C, PLPP3, JUN,
CXCL14, KRT6B, EIF5, ARL4C, NFE2L2, CALML5, S100A7, ADH5, SOX9, IER2, IGFBP6, SDC4, FZD7

Gene list: BRD-K87909389_alvocidib_BT20_3_h_0.04_um
